# LJP008 HA1E 24H-CGK-733-10

Organism: Homo sapiens
Source: Enrichr library LINCS L1000 Chem Pert
Set type: genes differentially expressed after treatment with a drug or compound
Resource: https://clue.io/

Up-regulated or higher (79):
GDF15, AKR1C2, LGALS2, EPAS1, CARS1, ALDOB, SLC25A6, ASS1, POSTN, PSG5, LPAR1, NQO1, ATF4, SLC38A2, HSD17B11, H1-0, SERPINA1, EIF4EBP1, ASNS, G0S2, SLC7A5, CTH, HMOX1, COMT, CCNB1IP1,
MARS1, SPRY2, HERPUD1, MAGEA12, PDCD4, DMAC2L, SPATS2L, MAGEA6, MME, GOT1, SYNE3, XPOT, INHBE, CEBPG, STC2, SHMT2, ANPEP, PXMP2, GAS1, PHGDH, ZNF91, SLC38A1, IFRD1, ZEB1, DDIT3,
CRISPLD2, MID1IP1, ARHGEF2, MAGEA3, CBS, DDIT4, PSAT1, CDKN1A, TXNRD1, MTHFD2, YARS1, ASPN, PMAIP1, SLC7A11, PLAC8, SARS1, CSTA, ZBTB18, PSIP1, ADIRF, CHAC1, TRIB3, CEMIP, SLC1A4, MOK,
ATF3, HMGA1, AKR1C1, PCK2

Down-regulated or lower (106):
- TXNDC9 (thioredoxin domain containing 9)
- ACTB (actin beta)
- GPX3 (glutathione peroxidase 3)
- PTGER4 (prostaglandin E receptor 4)
- GBP1 (guanylate binding protein 1)
- TNC (tenascin C)
- SPOCK1 (SPARC (osteonectin), cwcv and kazal like domains proteoglycan 1)
- HOXA10 (homeobox A10)
- AK4 (adenylate kinase 4)
- IGL (immunoglobulin lambda locus)
- LOC100505650
- CXCL10 (C-X-C motif chemokine ligand 10)
- SDC2 (syndecan 2)
- ENC1 (ectodermal-neural cortex 1)
- IGFBP5 (insulin like growth factor binding protein 5)
- H1-2 (H1.2 linker histone, cluster member)
- DPYSL3 (dihydropyrimidinase like 3)
- HMGCS1 (3-hydroxy-3-methylglutaryl-CoA synthase 1)
- SCD (stearoyl-CoA desaturase)
- GYS1 (glycogen synthase 1)
- RBPMS (RNA binding protein, mRNA processing factor)
- ZW10 (zw10 kinetochore protein)
- SPAG4 (sperm associated antigen 4)
- MSMO1 (methylsterol monooxygenase 1)
- MAP7 (microtubule associated protein 7)
- SCUBE2 (signal peptide, CUB domain and EGF like domain containing 2)
- PDLIM3 (PDZ and LIM domain 3)
- LDLR (low density lipoprotein receptor)
- BNIP3L (BCL2 interacting protein 3 like)
- MARCKSL1 (MARCKS like 1)
- DMTF1 (cyclin D binding myb like transcription factor 1)
- SLC39A8 (solute carrier family 39 member 8)
- CA9 (carbonic anhydrase 9)
- PALLD (palladin, cytoskeletal associated protein)
- HSPB8 (heat shock protein family B (small) member 8)
- LAMP5 (lysosome associated membrane protein 5)
- S100A9 (S100 calcium binding protein A9)
- NDRG1 (N-myc downstream regulated 1)
- FAM162A (family with sequence similarity 162 member A)
- KIF20A (kinesin family member 20A)
- VLDLR (very low density lipoprotein receptor)
- SUB1 (SUB1 regulator of transcription)
- PTHLH (parathyroid hormone like hormone)
- LBH (LBH regulator of Wnt signaling pathway)
- INSIG1 (insulin induced gene 1)
- CD24 (CD24 molecule)
- H2BC12L (H2B clustered histone 12 like)
- CLIC2 (CLIC family member 2)
- AMIGO2 (adhesion molecule with Ig like domain 2)
- CLU (clusterin)
- CD59 (CD59 molecule (CD59 blood group))
- WDR7 (WD repeat domain 7)
- SEMA3C (semaphorin 3C)
- BNIP3 (BCL2 interacting protein 3)
- C3 (complement C3)
- BHLHE40 (basic helix-loop-helix family member e40)
- SEC61G (SEC61 translocon subunit gamma)
- MGP (matrix Gla protein)
- RHOB (ras homolog family member B)
- TCTN1 (tectonic family member 1)
- ENO2 (enolase 2)
- PKIA (cAMP-dependent protein kinase inhibitor alpha)
- CCDC92 (coiled-coil domain containing 92)
- PODXL (podocalyxin like)
- PGK1 (phosphoglycerate kinase 1)
- TSPAN13 (tetraspanin 13)
- CA12 (carbonic anhydrase 12)
- EIF4G1 (eukaryotic translation initiation factor 4 gamma 1)
- GPRC5A (G protein-coupled receptor class C group 5 member A)
- TLE1 (TLE family member 1, transcriptional corepressor)
- P4HA1 (prolyl 4-hydroxylase subunit alpha 1)
- S100A8 (S100 calcium binding protein A8)
- IGFBP3 (insulin like growth factor binding protein 3)
- MEIS1 (Meis homeobox 1)
- FADS2 (fatty acid desaturase 2)
- PLOD2 (procollagen-lysine,2-oxoglutarate 5-dioxygenase 2)
- SFRP4 (secreted frizzled related protein 4)
- H2BC12 (H2B clustered histone 12)
- POLG2 (DNA polymerase gamma 2, accessory subunit)
- H2AC6 (H2A clustered histone 6)
- H2BC9 (H2B clustered histone 9)
- BZW2 (basic leucine zipper and W2 domains 2)
- SPARCL1 (SPARC like 1)
- TMEM100 (transmembrane protein 100)
- VCAM1 (vascular cell adhesion molecule 1)
- SERPINI1 (serpin family I member 1)
- AQP1 (aquaporin 1 (Colton blood group))
- AMMECR1 (AMMECR nuclear protein 1)
- GJA1 (gap junction protein alpha 1)
- PGM1 (phosphoglucomutase 1)
- DHCR7 (7-dehydrocholesterol reductase)
- CCL2 (C-C motif chemokine ligand 2)
- JMJD6 (jumonji domain containing 6, arginine demethylase and lysine hydroxylase)
- NR1H2 (nuclear receptor subfamily 1 group H member 2)
- CADM1 (cell adhesion molecule 1)
- ADGRL2 (adhesion G protein-coupled receptor L2)
- CD320 (CD320 molecule)
- FABP4 (fatty acid binding protein 4)
- CALM1 (calmodulin 1)
- H2BC5 (H2B clustered histone 5)
- FLNA (filamin A)
- HNMT (histamine N-methyltransferase)
- SFRP1 (secreted frizzled related protein 1)
- SQLE (squalene epoxidase)
- ENO1 (enolase 1)
- LIPG (lipase G, endothelial type)
